# Bromhexine-1200 mg/kg in CMC-Rat-Liver-3d

Organism: Rattus norvegicus
Source: Enrichr library DrugMatrix
Set type: genes differentially expressed in rat or human cells and tissues after a compound
Resource: https://ntp.niehs.nih.gov/drugmatrix/

Up-regulated or higher (298):
Abcb6, Abcc2, Abcc3, Acaa1b, Acaa2, Acadl, Acat1, Acox1, Acsl3, Acsl4, Acsm2, Adamts1, Adi1, Adora3, Adtrp, Afg3l2, Auh, Aig1, Akr7a3, Alas1, Alb, Aldh6a1, Aox1, Apoa2, Apoo,
As3mt, Atf3, Atp5f1c, Atp5mc3, Atp5pb, Atp5po, Babam2, Bag3, Bcap31, Bkgd, Bnip3l, Btf3, Btg2, Bzw1, C18h18orf32, C1galt1c1, C1qbp, Canx, Cavin3, Ccdc47, Cct2, Ccz1, Cd14, Cdc42, Cdh1,
Cdh17, Cept1, Ces1c, Chchd3, Chka, Chmp5, Chordc1, Chpt1, Ciao2a, Cidea, Clk4, Clpx, Clu, Cmbl, Cmc1, Comtd1, Coq3, Cox14, Cox19, Cpeb4, Cpt1a, Crat, Creg1, Crot, Ctsl,
Cul3, Cyb5a, Cyp1a1, Cyp1a2, Cyp2c22, Cyp2c6, Cyp3a18, Cyp3a23-3a1, Ddc, Ddx50, Decr1, Dnajc15, Dram2, Ebpl, Ehhadh, Eif2s1, Eif2s2, Eif3g, Eif5, Emc3, Enc1, Ephx1, Ephx2, Erlin1, Esd,
Etf1, Fabp7, Fads1, Fads2, Fam162a, Fkbp11, Fth1, G3bp2, Gadd45a, Gars1, Gc, Gch1, Gck, Gclc, Gclm, Gdf15, Gk, Glyatl2, Gnpnat1, Grpel1, Gsr, Gsta2, Gstm1, Gsta3, Gstt3, Hadh,
Hadhb, Hdip1, Herpud1, Hibch, Hmgn1, Hmgn3, Hprt1, Hspb8, Hspe1, Id2, Ifrd1, Il1a, Immt, Insig2, Irak1, Jun, Klf6, Krcc1, Lactb2, Lgals8, LOC302085, Lyplal1, Mal2, Manba, Marchf6,
Me1, Memo1, Mif, Mrpl16, Mrpl17, Mrpl32, Mrpl41, Mrps23, Mrps28, Mrps30, Mrps33, Mrps35, Mrps7, Mtch2, Mtx2, Ndufa5, Ndufb11, Nfe2l2, Npm1, Nqo1, Nudt7, Nupr1, Orm1, Osbpl9, Osgin1,
Pabir1, Parp16, Pbld1, Pcbp1, Pck1, Pdk4, Pecr, Perp, Pgcka1, Pgrmc1, Phb2, Pnpla2, Pold4, Ppcs, Ppp4r3a, Prdx1, Prpf38a, Psat1, Psma1, Psma2, Psma4, Psma5, Psma6, Psmb2, Psmb3,
Psmb4, Psmb7, Psmc1, Psmc4, Psmd2, Psme4, Ptcd3, Ptpn21, Pxmp2, Rab5if, Ran, Rbbp7, Rbis, Reep6, Retreg1, Retsat, Rexo2, RGD1564906, Rnf128, Rnf130, Rpl10a, Rpl12, Rpl23, Rpl32, Rps11,
Rps17, Rps19, Rps20, Rps3a, Rps5, Rps6, Rps7-ps20, Rps8, Sar1b, Sec11c, Selenop, Sephs2, Serpina10, Skic8, Slc22a1, Slc25a30, Slc38a2, Slc3a2, Slc40a1, Smim26, Snx2, Sod1, Sod2, Srxn1, Ssr4,
St3gal6, Stbd1, Stradb, Suclg1, Tbca, Tbce, Tceal8, Tfam, Tfrc, Tgif1, Timm10, Timm10b, Timm23, Timm8a1, Tm4sf4, Tmem126a, Tmem135, Tmem14c, Tmem150a, Tmem205, Tmt1a, Tpsb2, Tsku, Ttc1, Tubb4b,
Txn1, Uba2, Uba3, Ubl3, Ugdh, Ugp2, UGT1A6, Ugt2b15, Uqcrc2, Uqcrh, Usp14, Vdac2, Vdac3, Vegfa, Vmp1, Vps29, Washc3, Wdr18, Zc3h15-ps3, Zfand6, Zfp36l1, Zwint

Down-regulated or lower (302):
Serpind1 Copb2 Smim14 Aspg Rida Tyrobp Itm2c Proc Cxcl12 Gjb1 Hp Ndufs7 Ifngr1 Egfr Serpina3n Rpl39 Tmem176a Pon2 Hspa5 Srd5a1 Prdx4 Psmb10 Arf5 Pmvk Agxt2
Sparc Mvd Ccdc80 Nr1h4 Pmpca Asgr2 Cope Prph C1qc Slc10a1 Lgals3bp Gchfr Hsd17b2 LOC100910973 Bmp1 Slco2b1 Dcxr Slpi Serpina3m Pccb Akr1c14 Stat2 Cox5a Baat Ndufa3
Guk1 Arap1 Vps25 Dynll1 Bri3 Fasn Rarres2 Ppif Gspt1 Prodh2 Ethe1 Popdc2 Mpc1 Txndc15 P4hb Dgat2 Lyve1 Ebp Pon1 RT1-Da Nt5e Plbd2 Stard10 Gucy1b2 Ppp1r3c
Wdr13 Nrep Mgst1 C1qa Pttg1ip C1qb Cyp2a2 Ppa1 Psmb9 Fcna C4bpb Hmga2 Cfi Pitpnb Acads Sigmar1 Apoa1 Rpl6 Ctdsp1 Rab29 Npc2 Prodh1 Macroh2a1 Fbp1 Mxd4
Wbp1l Smpd1 Tmem256 Macrod1 Igfbp3 Serping1 Rbp1 Sdhb Sult1a1 Sult1e1 Gnb1 Araf Slc25a10 Ibsp C9 Rps15 Taldo1 Apoa5 Ndufv2 Ctsc Anxa1 Sult2a1 Slc37a4 Pemt Cycs
Cdo1 Hsd17b6 Maob Hao2 Fcgrt Gnmt Mpnd Furin Oaf Apoe Acadm Acss2 Nit2 Usp18 Dio1 Tmbim6 Dmgdh C4bpa Grn Os9 Nsdhl Cd302 C1s Comt Hsd17b10
Hal Mst1 Mgat4b Aif1 Lman1 Azgp1 Sc5d Hpn Msmo1 Cd74 Ahcy Cisd3 Gckr Scp2 Alcam Tpcn1 Stac3 Ndufb8 Serpina11 Sdc2 G6pc1 CES5 Dhtkd1 Tpt1 Gusb
Pah Mpst Tat Cp Glul C3 Puf60 Mtarc1 Alas2 Ang Vtn Mrps16 Cyp4f6 Glod5 F5 Plaat3 Kmt2b Mtarc2 Avpr1a Gbe1 Plg Ybx1 Itih4 Tsc22d1 Vkorc1
Dnase1l3 Adhfe1 Rpl29 Adipor2 Ldhal1 Tmed9 Cyp7a1 Mpp1 Cideb Apcs Zfhx4 F10 Tram1 RGD1565889 Pkdcc Fetub RGD1309362 Abcb11 Pnp Mvk Scarb1 Cpb2 Lrp1 Hacl1 Serp1
Ca3 Napa Amacr Ccl6 Gls2 Asgr1 Aldh3a2 Lcat Pklr Cyp2f4 Cpq Cyp51 Bsg Shmt2 LOC120101643 Lrpap1 Spp2 Gamt Inpp5d HSD3B Ndufb10 Plpp3 Cyp2e1 Ip6k1 Adh1c
Csrp1 Akr1a1 Acly Sqor SULT1C1 Copz1 Ldha Mat1a Dpyd Irf7 Wfdc2 Lypla1 Amfr Csad H1f0 Snw1 Lsr Msrb1 Tln1 Kdelr1 Slc34a2 Tst Fmo1 Serpina3c Apoc1
Itih3 Khk Ctss Clec4f Pigr Cyp2c11 Oas1k Myh9 Ftcd Sert1 Fgb Slc38a3 Atp5mc2 Rdh7 Rnase4 Abca8a Nr1h3 Abcc6 Actl6a Ttn Tagln2 RGD1565157 Lipc Cth LOC685548
Dpys Upb1
